# SEC24B

Organism: Homo sapiens
Source: CM4AI KOLF21J CRISPRi Gene Perturbation Atlas, Harmonizome

Up-regulated genes (264):
ADGRG3, AGAP1, AKAP6, AKR1C8, ALX4, AMMECR1, ANKRD30B, ANXA8, AOC3, APOBEC4, APOH, AQP4, ARHGAP20, B3GNT7, BATF, BBS5, BLNK, BLOC1S3, BTN3A2, C10orf53, C16orf78, C17orf113, C18orf63, C1QL2, C7orf25,
CAMK2B, CAPS, CATSPER3, CATSPERZ, CCDC152, CCDC38, CCN5, CCR7, CD1D, CD209, CD22, CD244, CD300LG, CDC14B, CDH15, CELF3, CES4A, CFAP61, CFAP65, CFP, CHAD, CHCT1, CHRNA6, CISH, CKM,
CMTM4, COX5A, CPEB3, CPO, CREB3L3, CRLF2, CTF1, CTSO, CXCL13, CXCL2, CYP3A7, DBNL, DCST1, DDHD1, DDX52, DEFB131B, DES, DHX33, DNAAF6, DNAH10, DSN1, DUSP29, ECM1, EDDM13, EIF1,
ELAVL1, ERAS, ESCO1, EVA1A, FAF1, FAM110B, FAM199X, FAM216B, FAM234B, FAM240A, FANCC, FBLN7, FCER1G, FCN3, FGF21, FGFBP1, FKTN, FLI1, FNDC11, FOXE3, FRK, FZD1, GABRA6, GALNT10, GBP4,
GDF6, GDPD3, GLRA3, GNA15, GOLGA8O, GPR150, GPR21, GRHL3, GRIN3B, H2AC21, H2BC18, HAS1, HFE, HIGD1B, HIRIP3, HLA-DOB, HLF, HOGA1, HPS1, HRH4, IER5L, IGIP, IKZF3, IL11, IL5,
IMPDH2, INCA1, IPO7, IRAG2, IRS4, ISLR2, ITGA1, ITGAL, ITPRID2, KCNA2, KCNJ2, KCNK15, KIF12, KIRREL2, KLHDC7A, KLHL31, KRT222, LARGE1, LCE1C, LGSN, LPAR5, LRIT3, LRRC15, LRRC25, LRRC63,
MAP2K5, MEIOSIN, MGAT4D, MKKS, MMD2, MPV17L2, MRPL41, MRPS24, MTTP, MUC1, MUSTN1, MYT1L, NACA2, NDUFS2, NHLRC1, NIPAL1, NMUR2, NPIPA9, NPSR1, NUCLEOLIN, NUP98, OCM, OPRK1, OR13G1, OR1D2,
OR2B6, P2RX1, PARP12, PASD1, PCDHA3, PCDHB11, PCDHGB5, PDS5A, PEX12, PIWIL3, PKHD1L1, PLA2G4E, PNLDC1, PPIG, PRB2, PRRT4, PRSS27, PRTFDC1, PXDC1, RAD9B, RARB, RBM41, REM2, RHBDL1, RINL,
RPL21, RPS11, RPS23, S100A14, S100Z, SACK1F, SEL1L2, SENP1, SERPINA5, SERPINB11, SERPIND1, SERTAD4, SETSIP, SIGLEC15, SIM1, SLC10A5, SLC26A4, SLC35D3, SLC35E4, SLC46A2, SLC5A9, SORBS3, SPAAR, SPACDR, SPAG8,
SPATA31G1, STK11IP, STKLD1, SUMO2, SYT15, TAF7L, TAS2R5, TBC1D10C, TDRD1, TENT5D, TG, TIMM44, TMEM132E, TMEM205, TMEM41A, TMEM86B, TMPRSS4, TMPRSS7, TMSB15C, TNFSF13, TNS4, TRAF3IP3, TRAM1L1, TRIAP1, TSPAN8,
TTC36, TXLNB, UBE2E3, UBN2, UBQLN4, UTS2R, VIPR1, VSTM5, WEE2, WFDC13, XCL1, ZAR1, ZNF335, ZNF607
